# GSE95688 7 V 5 GLUTATHIONE MOUSE

Organism: Mus musculus
Source: Enrichr library RummaGEO DrugPerturbations 2025
Set type: genes differentially expressed after treatment with a drug or compound
Resource: https://rummageo.com/

Up-regulated or higher (1174):
2900026A02Rik, 6430548M08Rik, Abat, Abca5, Abcc4, Dcc, Abi3bp, Abo, Ackr3, Acly, Aco1, Acox1, Acox3, Acsf2, Acsl5, Actn1, Adam15, Adam22, Adamts4, Adamts5, Adamts6, Adamtsl4, Adarb1, Adcy1, Adcy6,
Add3, Adgrb1, Adgrb2, Adora2b, Afap1, Afap1l2, Aga, Agpat4, Agrn, Agtrap, Ahctf1, Ahdc1, Ajuba, Ak3, Akap13, Akap8, Akr1b1, Alad, Aldh2, Aldh4a1, Aldoc, Alpl, Amotl1, Amotl2, Ankrd6,
Ano6, Antxr1, Anxa1, Anxa11, Anxa2, Anxa7, Aopep, Ap2b1, Ap3b2, Hap1, Apmap, App, Aqp4, Arglu1, Arhgap17, Arhgap18, Arhgap24, Arhgap27, Arhgef12, Arhgef19, Arhgef2, Arhgef40, Arhgef5, Arl14epl, Arpc1b,
Arrb1, Arsb, Arsi, Asah2, Asap2, Asb2, Asic2, Asph, Ass1, Asxl1, Atg13, Atp1a1, Atp1b1, Atp1b3, Atp2b1, Atp2b4, Atp8b2, Auts2, B3glct, B4gat1, Bace1, Bche, Bcl6, Bcl9, Bcl9l,
Bclaf1, Bdh2, Bicc1, Bicd2, Bltp2, Bmp1, Bmp7, Bnc2, Braf, Brd9, Brox, Bsg, Bst1, Btg1, Bub1, C1galt1, C1qtnf1, C1qtnf6, Ca14, Ca2, Ca8, Cacna1a, Cacna1i, Cadm2, Cadps2,
Calu, Camk2a, Camk2n1, Cant1, Capg, Capn1, Caskin2, Catsperg2, Cavin1, Cavin2, Cavin3, Cbs, Cbx5, Cbx6, Ccbe1, Ccdc102a, Ccdc106, Ccdc8, Ccdc82, Ccdc88c, Cchcr1, Ccn1, Ccn2, Ccn3, Ccnd1,
Ccnd2, Ccnjl, Cd151, Cd63, Cd82, Cd9, Cdc42ep1, Cdc42ep3, Cdca7, Cdh4, Cdhr4, Cdk14, Cdk17, Cdk20, Cdk6, Cdkl5, Cdon, Cds2, Cdv3, Cemip2, Cenpf, Cep164, Cep57, Cfap20, Cfi,
Cflar, Cgn, Cgnl1, Chd1, Chd3, Chd5, Chd6, Chd9, Chdh, Chpf, Chrdl1, Chrm1, Chrm3, Chrnb1, Cilp2, Cisd2, Cited2, Ckap4, Clasp1, Clcn4, Cldn12, Clec11a, Clic1, Clk2, Clptm1l,
Clrn1, Clstn1, Clu, Cmtm4, Cmtm6, Cnksr3, Cnnm1, Cnot12, Cntn6, Cntnap1, Col27a1, Col4a1, Col4a2, Col4a3, Col4a4, Col4a5, Col4a6, Col6a2, Col8a2, Colgalt1, Colgalt2, Copb1, Copg1, Coxfa4l2, Cp,
Cpe, Cpsf6, Cpxm1, Cracdl, Crb2, Creb3l1, Crim1, Crip2, Crtap, Crtc3, Csad, Csf1, Csnk1g1, Cspp1, Cthrc1, Ctr9, Ctsb, Ctsl, Ctso, Cubn, Cul7, Cux1, Cx3cl1, Cxcl14, Cyb561a3,
Cyb5r1, Cybrd1, Cyria, Cys1, Daam1, Daam2, Dab1, Dag1, Dcaf17, Dcbld2, Dcp1a, Dcp2, Ddah1, Ddah2, Ddhd1, Ddr1, Ddr2, Ddx17, Ddx46, Ddx5, Dennd11, Dennd2b, Dennd4a, Dennd4b, Dgcr2,
Dgkz, Dhrs3, Dhx9, Dicer1, Disp1, Dlg5, Dnajc10, Dnajc6, Dnal1, Dock6, Dock7, Dock9, Dpy19l1, Dpy19l3, Drp2, Dpysl2, Dpysl4, Dpysl5, Draxin, Dstyk, Dtx3l, Dtx4, Dusp15, Dzip1, Dzip1l, Edar,
Edn1, Efna1, Efna5, Egfl7, Ehd2, Elf4, Elfn1, Elk4, Elmod1, Elp4, Emc10, Emilin3, Emsy, Endod1, Enpep, Enpp1, Entpd5, Entpd7, Ep300, Ep400, Epas1, Epb41, Epb41l5, Ephb3, Ephb4,
Ephx2, Erap1, Erbb2, Erbin, Erc1, Erg28, Erlec1, Erlin2, Ermp1, Esyt3, Etnk1, Evpl, Extl3, Eya1, F11r, F2r, Fam13a, Fam169a, Fam171b, Fam20b, Fam3c, Fam43a, Far1, Fat1, Fat4,
Fbrsl1, Fbxl12, Fbxo10, Fbxo9, Fcgrt, Fcsk, Fgf1, Fgf11, Fgfbp1, Fhod1, Fkbp10, Fkbp14, Fkbp9, Flna, Flrt1, Fmo1, Fmo2, Fmo4, Fnbp1, Fnbp1l, Fndc3a, Fndc3b, Folr1, Fosl2, Foxe3,
Foxo1, Foxred2, Frk, Frmd6, Frmpd1, Fry, Fstl1, Fuca2, Fus, Fzd1, Fzd7, Fzr1, Gabbr1, Gabre, Galc, Galm, Galnt10, Galnt18, Galnt2, Galnt7, Ganab, Ganc, Gapvd1, Garre1, Gdf11,
Ggta1, Gja1, Gja8, Glb1l2, Glce, Glis2, Glt8d2, Gnl3l, Gns, Golgb1, Golim4, Golm1, Golph3, Gon4l, Got1, Gpat4, Gpc4, Gpr137c, Gpr146, Gpr153, Gprc5c, Gprc6a, Gpsm1, Gpx7, Gpx8,
Gramd2b, Grin2c, Grk3, Grn, Gtf3c1, Guf1, Gusb, H6pd, Hacd3, Hacd4, Haus4, Hbegf, Hck, Hdac6, Hdac7, Hdhd3, Heg1, Hemk2, Heph, Hes1, Hes5, Hey1, Heyl, Hgsnat, Hif1a,
Hivep2, Hjurp, Hmcn1, Hmgcs2, Hnrnpa1, Hnrnpa2b1, Hnrnph1, Hnrnph2, Hook1, Hp1bp3, Hs2st1, Hspg2, Htra3, Hunk, Huwe1, Hyal1, IFI27L2, Ifngr1, Ift122, Igf1r, Igf2bp1, Igfbp2, Igfbp7, Igsf10, Igsf3,
Igsf8, Igsf9b, Ikbkb, Ikzf2, Ikzf4, Il17rd, Ildr2, Impa1, Inafm2, Inhba, Inpp1, Inpp4a, Inpp5f, Inppl1, Ints10, Iqgap1, Irak2, Isyna1, Itga3, Itga5, Itgav, Itm2b, Itm2c, Itpr3, Itprip,
Itpripl2, Ivd, Iws1, Jam2, Jdp2, Jkamp, Jph2, Kank1, Kank2, Kat6b, Kcnab1, Kcnab3, Kcne1, Kcnh1, Kcnk1, Kcnn3, Kdm5a, Khdrbs1, KIAA0040, KIAA0930, KIAA1217, KIAA1614, Kif13b, Mpp1, Kif21b,
Kirrel1, Klf3, Klhl2, Klhl3, Klhl7, Krabd3, Kremen1, Krt15, Krt19, Krtcap2, Kynu, L3mbtl3, Lacc1, Lama2, Lamb3, Lamc1, Laptm4a, Lasp1, Lca5, Ldha, Ldhb, Lgals9, Lgr4, Lhfpl2, Lifr,
Lima1, Limch1, Limk2, Lipa, Llgl2, Lman1, Lmo4, Lonrf1, Lpcat3, Lpgat1, Lpin2, Lpl, Lpp, Lrig1, Lrig3, Lrp1, Lrp10, Lrp4, Lrrk1, Lrtm2, Ltbp3, Luc7l2, Lurap1, Luzp1, Lypd6,
Fez1, Lzts2, M6pr, Mab21l1, Macroh2a1, Mafb, Maff, Maml2, Man1a2, Man1c1, Man2b1, Man2b2, Map1a, Map1b, Map1lc3a, Map2, Map2k1, Map3k1, Map3k2, Map3k21, Map4k5, Map7, Mapk9, Mapkapk2, Mat2a,
Mboat7, Mbtps1, Mcl1, Mcm6, Mdfic, Mdm4, Med12, Medag, Megf11, Megf8, Meis1, Men1, Mesd, Mest, Mettl21a, Mfap2, Mfge8, Mfsd1, Mfsd2a, Mgat4a, Mgll, Mims2, Mlxip, Mme, Morc3,
Mov10, Mpdz, Mppe1, Mprip, Mr1, Mrgprf, Mrtfb, Msh6, Msx1, Psap, Mthfd1l, Mtor, Mtus1, Mtx3, Mxra7, Mxra8, Myadm, Mycbp2, Myh10, Myh9, Myl9, Myo10, Myo18a, Myo1c, Myo1d,
Myo5b, Myo6, Myo7a, Myof, Nab2, Nbea, Ncald, Ncam1, Nceh1, Ncf2, Ncor2, Ndc1, Ndst1, Ndst2, Necab1, Nectin3, Nedd9, Neo1, Nfat5, Nfkbiz, Nherf1, Nin, Ninl, Nisch, Nlgn2,
Nmt2, Notch1, Notch2, Npnt, Npr2, Npr3, Tec, Nrarp, Nrep, Nrg1, Nrg2, Nrgn, Nrm, Nt5dc2, Ntn4, Nuak2, Nup93, Nxf1, Nynrin, Oca2, Ocrl, Odf2l, Ogfod3, Ogt, Olfml2a,
Olfml2b, Olfml3, Id3, Osbpl5, Osbpl7, Osgin1, Otulinl, P2rx6, P2ry2, P3h3, P3h4, P4ha2, Pacsin1, Pafah2, Pak3, Pals1, Pard3, Parm1, Parp12, Patz1, Pax6, Pbx2, Pbxip1, Pcdh19, Pcdh7,
Pcdhb14, Pcdhgb4, Pcgf2, Pck2, Pcnx1, Pcolce, Pcp4l1, Pcyt1b, Pdgfb, Pdgfra, Pdk2, Pdpn, Pds5b, Pdxk, Pdzd2, Pdzd8, Peli2, Per2, Pfkl, Pfkm, Pfkp, Pgam1, Pgghg, Ggt1, Pgm2l1,
Pgrmc1, Phactr4, Phgdh, Phldb1, Phlpp2, Phtf1, Pias1, Pigh, Pigq, Pik3c2a, Pik3r1, Pik3r3, Pitpnm2, Pkm, Pla2g4a, Plcb4, Plcg1, Plch1, Pld1, Pld2, Pld3, Plekha1, Plekha7, Plekhg2, Plekhg3,
Plekhh2, Plekho2, Plod2, Plpp1, Pls3, Plxnb1, Plxnb2, Pm20d1, Pnisr, Pnma8b, Pnp, Podn, Podxl, Pofut2, Pogz, Pon3, Porcn, Pou6f1, Ppfia1, Ppfibp2, Ppip5k1, Ppp6r3, Ppt1, Ppt2, Prdm9,
Prima1, Prkci, Prkcq, Prkcsh, Pkd2, Prokr1, Proser2, Prpf38b, Prpf8, Prpsap1, Prrc2a, Prrc2c, Prrt4, Prrx1, Prss23, Prxl2c, Psat1, Psme1, Ptbp1, Ptgfrn, Ptk7, Ptpn13, Ptpn14, Ptpn3, Ptprd,
Ptprk, Ptprs, Pxdn, Tns1, Qpct, Rab11fip1, Rab11fip4, Rab15, Rab20, Rab27b, Rab2b, Rab34, Rab3il1, Rabep2, Rai14, Rap2b, Rapgef3, Rapgef6, Rara, Rasa4, Rasl12, Rassf8, Raver2, Rbbp6, Rbfox2,
Rbl1, Rbm20, Rbm28, Rbm3, Rbm39, Rbms1, Rbms2, Rcan1, Rcn2, Rcn3, Rdh10, Reep5, Rhbdf1, Rhno1, Rhob, Rhobtb2, Rhoq, Rigi, Rin2, Rnd3, Rnf213, Rnft1, Rnpc3, Rnpep, Robo1,
Ror1, Rpn1, Rpn2, Rps6ka1, Rps6ka3, Rreb1, Rtn4, Rusc2, Rusf1, S100a1, S1pr3, Sall2, Samd14, Samd4, Sav1, Sbno2, Sbspon, Scai, Scap, Scarb1, Scel, Scg5, Scube3, Sdc2, Sdc4,
Sel1l, Sema3d, Sema3f, Sema4b, Septin11, Septin4, SERHL2, Serinc3, Serinc5, Serping1, Setd5, Sf3b1, Sf3b3, Sfpq, Sfxn3, Sgk1, Sh3gl2, Sh3rf1, Shank1, Shisa5, Shisa9, Siae, Sin3a, Sinhcaf, Sirpa,
Six5, Skil, Slc12a2, Slc12a5, Slc13a3, Slc15a2, Slc16a1, Slc18b1, Slc22a17, Slc22a23, Slc22a5, Slc25a30, Slc25a36, Slc25a37, Slc25a45, Slc26a1, Slc27a1, Slc2a1, Slc31a1, Slc35a1, Slc35b4, SLC35E2B, Slc35f3, Slc37a3, Slc38a2,
Slc38a3, Slc39a6, Slc3a2, Slc40a1, Slc41a1, Slc43a2, Slc43a3, Slc44a1, Slc4a2, Slc5a3, Slc6a8, Slc7a11, Slc7a4, Slc7a6, Slc7a8, Slc8b1, Slc9a6, Slf2, Slk, Smad3, Smad7, Smarca2, Smarca5, Smchd1, Smim1,
Smim3, Smo, Smpd4, Snapc1, Snrk, Snx33, Sorcs2, Sorl1, Sox4, Sp1, Spaca6, Sparc, Spata13, Spats2, Spats2l, Specc1l, Speg, Spint2, Spock1, Spon1, Spon2, Sppl2b, Spta1, Src, Srek1,
Srsf1, Srsf11, Srsf5, Srsf7, Ssh3, Sspn, St3gal5, St8sia2, Stard5, Stat3, Steap2, Steap3, Stim1, Stk10, Stom, Strn, Stt3b, Stxbp2, Stxbp5, Suclg2, Suco, Sulf1, Susd2, Sv2a, Swap70,
Syne2, Synpo, Tacr1, Taf1, Tanc1, Tapbp, Tasor, Tbc1d8b, Tcaf1, Tcf12, Tcf7l1, Tcf7l2, Tctn3, Tead3, Tenm2, Tenm3, Tent5b, Tet1, Tet2, Tfap2a, Tfrc, Tgfa, Tgfb2, Tgfbr3, Tgif1,
Thbs1, Thoc2, Thrb, Tia1, Timp2, Tkt, Tlcd5, Tln1, Tln2, Tlr2, Tm4sf1, Tm9sf2, Tm9sf3, Tmbim1, Tmem127, Tmem138, Tmem144, Tmem164, Tmem176a, Tmem176b, Tmem18, Tmem184b, Tmem19, Tmem25, Tmem260,
Tmem37, Tmem50b, Tmem51, Tmem87a, Tmem9, Tmem98, Tmpo, Tnfaip3, Tnfrsf1a, Tnik, Tnpo1, Tnrc6a, Tns2, Tom1l2, Tomm34, Tor3a, Tor4a, Tpcn2, Tpm1, Tpra1, Tra2a, Traf4, Tram2, Trerf1, Trim35,
Trp53inp2, Trpm1, Trrap, Tsc22d1, Tspan12, Tspan31, Tspan6, Tspan7, Ttc17, Ttc28, Ttyh3, Tuft1, Tulp3, Twsg1, Txndc16, Txndc5, Uaca, Uba7, Ube4a, Ubn2, Ubr1, Ubr4, Ufl1, Uggt1, Usp11,
Usp21, Usp33, Usp35, Usp40, Usp43, Utrn, Vcl, Vhl, Vps13a, Vsnl1, Wdr19, Wdr6, Wee1, Wscd1, Wtip, Wwc2, Wwtr1, Xpr1, Xylt1, Zbtb8b, Zc3h11a, Zc3h7b, Zc3hav1, Zdhhc15, Zdhhc21,
Zfc3h1, Zfhx3, Zfhx4, Zfp185, Zfp207, Zfp217, Zfp219, Zfp354c, Zfp36l2, Zfp462, Zfp618, Zfp697, Zfp703, Zfp710, Zfp827, Zfta, Zkscan2, Zkscan7, Zkscan8, Zmym3, ZNF395, ZNF446, Znrf3

Down-regulated or lower (1517):
Ak2, Xpa, Hsp90b1, Cdk9, Mrps26, Mrpl2, Irs1, Rtraf, Gps2, Micos13, Zc3hav1l, Cd2bp2, Zfand2a, Hopx, Sms, Herpud1, Cops2, Cdc34, Lrmda, Ndufa5, Pcmtd1, Eloa, Kars1, Dennd5a, Fis1,
Ribc1, Mapre3, Ccdc73, Cfh, Mrps21, Tmem9b, Cwc27, Tmem117, Bcs1l, Pde10a, Arfgap2, Vps16, Dnajb12, Pin1, Bnip3l, Acbd5, Npm3, Rplp2, Stambpl1, Pip4k2a, Mboat1, Kidins220, Rpl17, Trafd1, Triobp,
Pacsin3, Pcbd1, Pink1, Eif3h, Uqcrh, Tmem234, Kif1c, Hmgn3, Ngfr, Akt1, Foxk2, Pip5k1b, Mgat5b, Chka, Thoc5, Cript, Rai2, Bckdha, Larp4, Mrpl11, Slc25a1, Klf6, Nol12, Psmc5, Pstpip2,
Rps9, BOLA2B, Ctnna2, Map3k5, Fam219b, Mthfs, Arvcf, Pnpla7, Rpl10, Ggct, Rpl13a, Abtb3, Chmp6, Napa, Gsn, Ube2e3, Ascc1, Kat5, Tbca, Rabggtb, Mapk4, Uchl3, Rps15a, Mrnip, Arid3b,
Cltb, Crbn, Scrn2, Rpl39, Aimp1, Txndc15, Fgf12, Rph3al, Ube2d3, Casp7, Hipk2, Poln, Mbd3, Bin1, Cul4a, Snta1, Pdlim1, Aldh1b1, Pop4, Actr1a, Haus8, Eif2s1, Ndufa13, Gatad2a, Prelid3a,
Umps, Psmb7, Eif5b, Pmpcb, Atg12, Mbd2, Glmn, Zfp524, Tubb4a, Irf2, Rbm38, Mylk, St18, Ensa, Eif2b3, Cep131, Hmox2, Washc3, Ascc3, Srp9, Kif1a, Rps5, Atp5pd, Fibin, Rtn4ip1,
Rpl7, Ulk4, Bsdc1, Tdrkh, Atp5mc2, Dpyd, Eef1a1, Dapl1, Kcnd3, Ndufa6, Myl4, Tubb6, Limd1, Rapsn, Iqsec1, Get3, Mea1, Pitrm1, Ralgds, Arpp19, Polr3c, Tmed2, Eif3k, Acd, Pfdn1,
Nop53, Epb41l4b, Purb, Mettl23, Elob, Marchf5, Rpl18a, Rps4x, Dctn3, Skap2, Commd1, Calm3, Nelfe, Epn1, Pcnp, Cfl1, Spry1, Hadha, Entpd1, Wnt7a, Rad23a, Ndufb9, Mrpl21, Shtn1, Rpl21,
Enoph1, Lrrk2, Kpnb1, Pakap, Rpl10a, Rnf169, Lbh, Pex19, Esd, Aarsd1, Prss55, Metrn, Pgap6, Thap4, Gfra1, Nyx, Clpp, Rxrg, Cox7a2l, Cox20, Selenow, Brsk2, Mknk2, Ufc1, Nek7,
Rbks, Kmt5a, Cyc1, Vcf1, H1f4, Plekhj1, Rnasek, Ube2a, Arih2, Slc25a38, Amph, Rps6, Zfp91, Apool, Hmgcl, Gabarapl1, Kcnma1, Vrk3, Fbxw11, Mrps7, Eloc, Hipk3, Rnpepl1, Ccl27a, Optn,
Ipo5, Anapc13, Fads1, Eif4e2, Atp6v1g1, Sord, Coasy, Cpz, Atp8a2, Klhl24, Septin3, Hpf1, Actr10, Tmem223, Rps20, Ahsa1, Hhat, Spout1, Mrpl48, Akip1, Cdc37, Tuba1a, Mob2, Fars2, Psmc1,
Gdi2, Mitf, Ksr1, Rnf10, Tlk2, Stard10, Hdac9, Reep1, Mrpl13, Cmc1, Atp5mk, Fam220a, Hspa9, Tdrd3, Ppm1a, Rps11, Ccs, Samm50, Sec61g, Rps24, Grik3, Rnf126, Bola3, Dclre1a, Edf1,
Coa8, Sorbs1, Mtmr3, Dgkb, Ppip5k2, Stub1, Brsk1, Stip1, Copb2, Castor1, Flot1, Enpp4, Hspd1, Bckdk, Eif3m, Rpl13, Cstb, Reep2, Ndufb7, Cpeb3, Rpl26, Vamp3, Dnajb1, Spata7, Mnat1,
Pfn1, Smim14, Usp4, Spart, Nkx3-1, Blvra, Itsn1, Nkiras2, Uspl1, Phax, Nol4, Pnpla8, Cdc123, Rhbdd3, Pth2r, Fdft1, Hacd2, Paxx, Abtb2, Pik3c2b, Rad54l2, Mtpn, Atp2c1, Tecr, Tmem170b,
Grid1, Wdr45, Tmem134, Flywch1, Spire1, Vps35, Dnajc2, Timm13, Nosip, Amz1, Igdcc4, Galnt14, Mrps18c, Hdgfl3, Pitpnb, Ctdp1, Rapgef2, Tbc1d22a, Ube2b, Pacsin2, Ngdn, Lnpk, Cc2d2b, Rp9, Prmt5,
Rmnd5a, Mpc2, Rpl27a, Rps16, H6pd, Rpf1, Chst2, Ppp1r15a, Gtf2f1, Arpc2, Pkp2, Bag6, Rpl22, Bcar3, Ablim1, Ipo7, Slc35e3, Qrich1, Zcrb1, Flrt2, Cttn, Pa2g4, Armc6, Lctl, Vit,
Nit2, Cab39, Wwox, Dmd, Ca11, Cebpz, Snx1, Tollip, Hmg20b, Snrpn, Eif3f, Mtres1, Tpgs1, Mast2, Abhd12, Arhgef17, Trappc5, Spryd4, Hscb, Sod1, Tomm20, Poli, Dynlrb1, Capns1, Eif3i,
Xbp1, Stim2, Impdh2, Caprin1, Zwilch, Sfrp1, Ube2k, Pfdn2, Wsb2, Ppp2r5e, Dynll2, Papola, Jcad, Ndel1, Serbp1, Smdt1, Fbxo25, Zmat2, Sqor, Otud1, Siva1, Celf1, Pacs2, Senp2, Eif4h,
Arf5, Psmd1, Cspg5, Ccdc124, Inf2, Slc35b1, Bpnt1, Tfg, Cox17, Vps4a, Coq5, Psmd2, Ebna1bp2, Adi1, Mrpl51, Plekhg1, Inpp5a, Ndufv1, Dnajb2, Ap3s1, Adrm1, Slc35f1, Vdac2, Ppp1cb, Hagh,
Rras, Fbxw2, Ndufaf8, Gja3, Ccdc180, Smco3, Zfp385a, Wdr74, Rfx4, Tprg1l, Rps8, Stk40, Polr3h, Atg10, Tmsb10, Cox8a, Thap7, Cacybp, Mrpl52, Ddx1, Herc4, Mrpl12, Mypn, Rps29, Bfsp2,
Tbcb, Nfic, Ralgps2, Timm9, Paip2b, Ech1, Pabpc1, Rps27l, Nipal3, Eif2b4, Eif2a, Atp5f1c, Mrpl18, Ilk, Rida, Sumo1, Lrrc46, Ppm1g, Dcaf4, Eef1d, Atp5f1b, Bmp2k, Sipa1l1, Rps17, Ube2m,
Nrg4, Sgsm2, Akirin1, Rpl12, Txnl1, Smndc1, Ndufs5, Fbxl2, Mynn, Rpl7a, Rpl28, Mrpl45, Rac1, Prelid3b, Ppm1f, Cct7, Rpl36a, Rpl36al, Ppp1r11, Rtcb, Gtf3a, Dcaf10, Tbc1d17, Ncaph2, Psmc6, Hmgn5,
Wbp1, Ivns1abp, Cct4, Gabarap, Txnrd2, Med28, Cnrip1, Rpl18, Mtfr1, Kat2b, Amfr, Samhd1, Mcur1, Orc2, Mapk8ip1, Rps21, Rpl6, Ddit3, Ints15, Nsfl1c, Itga6, Ppm1b, Arhgap31, Fblim1, Usp5,
Btf3l4, Eaf1, Mecr, Larp1b, Mrpl24, Cyfip2, Dcun1d1, Bud31, Selenok, Alkbh5, Cd44, Dedd2, Rpl23, Slc22a2, Pank2, Cacng4, Chchd2, Rnf19b, Faf1, Sptan1, Plin4, Chrna5, Psmd4, Faim2, Sesn3,
Atp5mf, Uchl5, Dbnl, S100a10, Fdx2, Mrrf, Il1rap, Sybu, Lgals1, Strap, Atp5if1, Stk11, Ndufa2, Spsb3, Dync1i1, Eef2, Cul3, Stac2, Apbb1, Vps28, Radil, Hs3st5, Gpd1l, Ift25, Gtf3c6,
Snrpg, Bccip, Ddx52, Ints3, Ap2a1, Etfb, Chchd7, Cct6a, Itpk1, Peg10, Psmc4, Wipi2, Slc66a2, Decr2, Mier3, Snx3, Chchd6, Rpl24, Ccdc66, Eef1b2, Tmx1, Crcp, Jazf1, Adam10, Vps29,
Elof1, Exosc1, Mrpl15, Mocs2, Fam89a, Mapt, Dtna, Prickle1, Smap2, Nhsl3, Adam9, Tprn, Lamp3, Erbb4, Prelid1, Fxr2, Ghitm, Polr2e, Dctn1, Park7, Rnf14, Pcdhac2, Cops5, Ociad1, Cdkn1c,
Rbm17, Tirap, Rpl35, Mapk10, Lim2, Ufm1, Pdrg1, Atp11c, Agtpbp1, Cacna1d, Rpl31, Chn1, Sox1, Trim41, H2ac19, Actr3, Ppfibp1, Rplp1, Rpl38, Rtn3, Npr1, Rps3, Asdurf, Arhgef10l, Dbn1,
Rfc4, Mamdc2, Arpc3, Rala, Kif16b, Vapa, Chchd4, Ubl7, Eif5a, Lss, Tstd2, Pbx4, Micu2, Carhsp1, Nrcam, Sema6d, Ccdc117, Abca2, Tmod2, Psmd7, Ppia, Txndc9, Malsu1, Pias2, Mtpap,
Rpap2, Arf1, Cradd, Gtf2ird1, Alkbh6, Rplp0, Axin1, Get4, Polr1d, Sorbs2, Ppp1r16b, Osgep, Eri3, Ptpru, Aktip, Cstf2, Cotl1, Vps53, Ubxn1, Bag1, Uqcrq, Snrpa1, Yaf2, Utp3, Eipr1,
Pih1d1, Psmc2, Rpl34, Tex264, Atp5f1e, Ngef, Ccng1, Ptov1, Klhl25, C1qbp, Ndufb5, Arpc5l, Gale, Mcee, Rbbp4, Aurkaip1, Kat14, Hsf4, Map2k2, Nol7, Ankrd40, Klhdc2, Aatk, Insr, Paqr3,
Prdm16, Fkbp8, Trmt1, Csde1, Adgrl2, Lsm12, Gjc3, Igbp1, Ndufb4, Abhd17a, Slc25a4, Bod1, Napepld, Rps13, Peli1, Hivep1, Naxe, Llph, Gdap2, Hacl1, Mcrip1, Lsamp, Pde6d, Gas6, Med30,
Sp2, Mff, Opa3, Parp6, Abcc5, Prdx1, Rnaseh2c, Megf9, Slc25a39, Abcf1, Nudt9, FTL, Aqp5, Guk1, Tgfb3, Nenf, Rps6ka2, Uqcc2, Spty2d1, Dnaja2, Mrpl28, Trim3, Ccdc6, Sh3glb1, Scamp5,
Pnpla3, Plekha4, Slc18a1, Gemin7, Eif3l, Trpt1, Acbd3, Them4, Ndufb1, Atp6v0d1, Coprs, Ntpcr, Eif2s2, Supt3, Nasp, Psma6, Hras, Naaladl2, Sphk2, Haus7, Lpin1, Perp, Pter, Ca4, Zfand6,
Arhgef37, Dcun1d4, Entrep2, Dis3l2, Adamts18, Fam131a, Sh3bgr, Pum2, Dmwd, Asrgl1, Klhl22, KIAA0586, Qtman, Dazap2, Kpna1, Tubgcp2, Psmb1, Tcp1, Zscan20, Lrrc1, Aff3, Sri, Tdrd7, St6galnac3, Kcnj14,
Gprc5b, Rps2, Rbm8a, Oser1, Tmod1, Rpa1, Txn2, Morf4l1, S1pr1, Immp1l, Dnmbp, Acbd6, Cln8, Idh3b, Asl, Stx8, Lpcat1, Rnf121, Dcaf6, Glrx3, Dpp8, Sucla2, Cox4i1, Nmrk2, Gpr160,
Atf5, Cct8, Tmem178, Psmd13, Cox6a1, Ogfr, Cd24a, Utp14a, Flad1, Akr1a1, Clic4, Snrnp35, Commd3, Sdhb, Mgrn1, Gadd45gip1, Ddrgk1, Zc3h14, Arih1, Mien1, Usf3, Chmp4b, Ptp4a1, Mapk3, Fam13c,
Rpl11, Rpsa, Rps18, Scfd1, Synm, Fau, Gpank1, Trappc6b, Pigk, Clip2, Rps15, Olfm1, Eef1g, Uso1, Mlf2, Ddx59, Aagab, Vps45, U2af1l4, Spata24, Aggf1, Sars1, Pcyt1a, Rps14, Sec11c,
Pcbp4, Rpl29, Serpind1, Rpl14, Azin1, Mrpl58, Ykt6, Jpt2, Mta3, Epb41l1, Cars1, Wnt7b, Rpl41, Hspa8, Ybx1, Prkn, Ube2f, Slc25a48, Fat3, Abhd5, Ppp1r1a, Prdx5, Isy1, Fez2, Ank,
Utp4, Rpl5, Psmd10, Nit1, Eif4e3, Rad51c, Tmem40, Gins4, Coro2b, Prag1, Sugt1, Cct2, Dph3, Slc25a33, Kpna3, Dram2, Snapin, Fah, Rpl35a, Lap3, Usp15, Mrps15, Dld, Psmd8, Rps10,
Ik, Lrrc28, Nhs, Nphs1, Ulk2, Slc24a2, Cct5, Dner, Capzb, Mxd4, Tjp1, Eif5, Macrod1, Kif3a, Sgtb, Dctn2, St13, Cnih1, Rhbdl1, Mettl26, Rpl37a, Wac, Slc25a51, H1f0, Nap1l4,
Epha2, Hsp90ab1, Bcat2, Lrp3, Znhit1, Rxra, Rpl23a, Ciao2b, Msantd3, Chchd5, Phb1, Ubap2, Prex2, Oga, Hikeshi, Ube2o, Grpel1, Mrpl42, Dop1b, Cibar1, Ypel2, Etfa, Ptpmt1, Tatdn1, Lrrc59,
Clta, Atp6v1c1, Pdpk1, Celsr1, Tmem106c, Dtnbp1, Tmtc2, Hsd17b8, Zswim5, Rragc, Mrps18a, Akt1s1, Basp1, Stau2, Snx18, Lgsn, Eif3g, Pfdn6, Snap91, Ankrd46, Ap2m1, Rprm, Katnbl1, Ift20, Add2,
Nucleolin, Acadm, Katnal2, Rps26, Fam114a1, Insig1, Kctd12, Lgmn, Ctsz, Eif1b, Ttc33, Maf1, Lsm4, Ndufb10, Wbp2, Gna12, Nsmce2, Creld2, Gltp, Tafa5, Mpst, Fxn, Dhx40, Pkp4, Ccdc174,
Ndufs6, Sash1, Nub1, Mrpl43, Brd7, Pde8a, Otulin, Syf2, Rcan2, Sec14l5, Atp5f1d, Myo16, Chchd1, Rgs4, Serp1, Aatf, Emg1, Tmem183a, Vti1b, Hint3, Magi2, Fbxo45, Hsp90aa1, Ndufa10, Upf2,
Poldip2, Mthfd2, Rpl30, Snrpb2, Dnttip2, Mrpl54, Yars1, Mrpl17, Pclo, Raly, Gpbp1, Smyd4, Ubap1, Tubgcp4, Pigp, Nol3, Ndufa8, Dhx15, Prkag2, Rorc, Sdk1, Rilpl1, Dpcd, Rpl27, Mtrr,
Cpeb2, Fxr1, Lrrc20, Sec61b, Rps19, Glrx2, Ipp, Tmem59, Pfdn5, Gpx1, Zcchc18, Rex1bd, Nfkbib, Pdap1, Nudt3, Anapc16, Rab6a, Hdgf, Actg1, Tex2, Txnl4b, Snrpe, Rnf4, Tmem72, Haus1,
Zmynd19, Acot13, Nckap1l, Myh7b, Psmd11, Slu7, Hsd17b10, Tomm7, Cdc42ep4, Acta2, Rps23, Ascc2, Tomm70a, St6galnac6, Ubxn6, Apba1, Mrpl53, Apip, Flot2, Arrdc4, Rad23b, Gadd45a, Lims1, Stard3, Mras,
Gid4, Ppp4r2, Paip1, Rragd, Rwdd1, Osbp, Chmp2a, Ankrd50, Atraid, Spns2, Ube2s, ZNF358, Cyth2, Upf3a, Fam3a, Bcl7b, Ark2n, Dph5, Ube2e2, Cdnf, Ndufv2, Ttc12, Rnf115, Cox7c, Ino80e,
Rufy3, Gss, Zbtb32, Exoc5, Ap2s1, Vipas39, Nudc, Gml, Nsa2, Surf1, Zfp622, Ube2g2, Atg3, Rps27a, Chpt1, Efhd2, Arhgap12, Mrpl30, Rpl3, ZNF180, Clip3, Oaz1, Supt5, Tsg101, Pdxdc1,
Hint1, Pitpnc1, Pea15a, Ndufaf2, Sem1, Rpl36, Tppp3, R3hdm2, Pi4k2b, Smyd3, Pcbd2, Amz2, Sdk2, Hebp2, Psmd12, Ubqln1, Pold2, Rnf5, Tacc2, Mtfr1l, Sirt2, Epb41, Ikbkg, Mxd1, Csnk2b,
Secisbp2l, Gpm6b, Mob3b, Cog6, Pard3b, Arhgdia, Grb2, Atmin, Dnajc11, Dhx32, Fem1a, Rps28, Armc1, Ddt, Trim23, Gmpr, Nploc4, Homer3, Rpl9, Slc24a4, Btf3, Eif3e, Ubl4a, Add1, Rps25,
Ark2c, Ryr2, Ext1, Cabyr, Kcmf1, Osbpl5, Timcc, Pkn1, Dohh, Rheb, Rps3a1, Plek, Sgta, Fam78b, Myrip, Sel1l3, Ttc27, Atp5pf, Tomm40l, Ubr7, Tmem11, Dnajb6, Ggnbp2, Psmb4, Fkbp5,
Kras, Gtf2f2, Fip1l1, Rnf187, Fnta, Tent5c, Hlcs, Lman2l, Chchd3, Cyrib, Sntb2, Atp5mj, Fas, Abcc6, Vcpkmt, Pik3ca, Psmb6, Copz2, Rack1, Sptbn2, Marcks, Cog2, Pcbp2, Rpl15, Kpna4,
Prkar1a, Psmd14, Anapc2, Ctnnbl1, Nfu1, Riok3, Eif3a, Dbi, Isca1, Med8, Eif3b, Kxd1, Ttc1, Dhps, Prkaa2, Pnpla2, Mettl22, Nabp2, Rpl4, Pmvk, Tnpo2, Eif3d, Poll, Rpl19, Rap1a,
Amer1, Hnrnpdl, Setd3, Atxn10, Sh3glb2, Atp5pb, Wwp1, Atp5po, Cttnbp2, Klhdc4, Lysmd2, Tmem242, Gars1, Suds3, Cops8, Smyd2, Gpr137b, Exoc4, Rab35, Tab2, Cela1, Cyp7b1, Ptpra, Marchf2, Rpl22l1,
Slc19a3, Pcmt1, Sumo3, Arhgap42, Grpel2, Anapc11, Lamtor2, Pdcd5, Mex3c, Lrrc4, EIF2S3, Babam1, Rpl8, Naa50, Capn2, Map4, Hnrnph3, Tspan15, Traf6, Dnajc30, Cox5a, Ino80b, Ppp2r2d, Otud7b, Fkbp1a,
Ap3b1, Mgmt, Mdm2, Ndrg4, Snrpf, Hdgfl2, Phf14, Psmc3, Tyw5, Lonrf2, Trappc3, Gmnn, Map4k4, Xk, Rxrb, Tmcc1, Uqcrb, Tox3, ZNF688, Tmco4, Cep89, Trir, Hspa4l, Lingo3, Krcc1,
Ipo9, Sae1, Ing2, Ndrg1, Drg1, S100a4, Nhp2, Stoml2, Sptbn1, Use1, Supt4a, Rps7, Pmm1, Epn2, Wnk2, Ddx49, Akap12, Dync1li1, Casq1, Gamt, Anxa3, Prxl2b, Nuak1, Csrp1, Etf1, Ppat,
Capza2, Mrps25, Nudt21, Fn3k, Timm17a, Tle5, Rpl32, Pithd1, Plaa, Magi3, Eif4b, Drap1, Selenoi, Cerk, Caprin2, Mip, Eapp, Gng12, Kiz, Rexo2, B3gnt5, Mpnd, Taf10, Hspe1, Tmem258,
Dapk3, Nmt1, Rmc1, Gipc1, Ppp2cb, Mrpl20, Eepd1, Stk39, Zfp24, Becn1, Ip6k1, Cfdp1, Dedd, Taf12, Rer1

Study: GSE95688
